Gene list: Juvenile Early Adolescent Muscle GSE121278 1
Species: Mus musculus
Database: Enrichr library RNAseq Automatic GEO Signatures Mouse
Study: GSE121278
Set type: genes differentially expressed between conditions of a GEO RNA-seq study

Up-regulated or higher (249):
2810025M15Rik, A730049H05Rik, Abra, Acaa2, Acads, Acadvl, Ackr3, Adam15, Adamts14, Adamtsl2, Aimp2, Ankrd2, Ankrd23, Ankrd39, Arf6, Arl2bp, Armcx3, Arpp21, Asf1b, Atf3, Atox1, Atp6v0e, Bgn, Bhlhb9, Bloc1s1,
Blvra, Bmp1, C1qtnf6, CAAA01147332.1, Capza1, Casq2, Cav3, Ccdc28b, Ccn1, Ccn2, Ccnd3, Ccnl1, Cd248, Cd59a, Cd63, Cebpd, Cenpv, Chmp5, Chrdl2, Ckmt2, Cmtm3, Col15a1, Col1a1, Col3a1, Col5a1,
Col5a2, Col5a3, Col6a3, Coq3, Coq7, Cox14, Cox6c, Cox7b, Coxfa4, Crip1, Csrnp1, Csrp3, Cttn, Cyc1, Cys1, Dbn1, Ddit4, Depp1, Dhx58, Dnajb1, Dusp29, E2f2, Ech1, Eci2, Egr2,
Eif4a-ps4, Enc1, Engase, Entpd2, Erfe, Errfi1, Exoc3l4, Fabp3, Fhl1, Fhl2, G0s2, Gadd45g, Galnt16, Gas1, Gbp7, Glipr2, Glrx, Gm10382, Gm15425, Gm16042, Gm3252, Gm4841, Gm6206, Gm7666, GM9747,
Gpr153, Grcc10, H1f2, H2ac15, Hadhb, Hat1, Hmgn5, Hnrnpa2b1, Hspb1, Hspb2, Id1, Idh3g, Ifi204, Ifi27, Ifi35, Ifit1, Ift27, Igfbp7, Il3ra, Il4ra, Ilk, Itga5, Itgb1bp2, Josd2, Jund,
Kcnn3, Kcp, Klf2, Klf6, Klhl40, Lamc2, Loxl1, Lpin3, Lrp2bp, Lum, Ly6c1, Maged2, Mamstr, Map1lc3a, Mcrip1, Megf10, Micos13, Mocs3, Mrpl33, Mrpl41, Ms4a4a, mt-Nd4l, Mt1, Mt2, Mterf2,
Mxd4, Mybph, Myf6, Myh10, Myl12a, Mymk, Myog, Myoz2, Ncapd2, Ndrg4, Ndufab1, Nedd8, Neu2, Nexn, Nfil3, Nfkbia, Nsa2, Nsmf, Nt5c3b, Nucleolin, Otud1, P2ry6, Pdhb, Pdzd11, Pdzd7,
Pgk1, Pak1, Plac9, Plekhg5, Plekhh1, Plin5, Plod2, Plrg1, Pnma8b, Pnp, Prmt2ip, Ptms, Qng1, Rbbp8, Ret, Rhob, Rhoj, Sat1, Scamp5, Scand1, Scarf2, Scfd1, Sdhaf4, Sec24d, Sema6b,
Serpinb1a, Sgcb, Sgk1, Sh3bgr, Sh3gl1, Slc17a7, Slc25a25, Sat2, Slc4a3, Slc75a1, Smim1, Snapc5, Snhg11, Snrnp27, Sphk1, Spsb1, Srp19, Srpk3, Ssc5d, Stbd1, Sucla2, Sytl2, Tcim, Thbs1, Thrsp,
Tinagl1, Tlnrd1, Tm6sf1, Tmem14a, Tmem52, Tmem70, Tnfaip6, Tnnc1, Tnni1, Tomm5, Tppp3, Trappc1, Trib1, Trim72, Tsku, Ttpal, Ttyh1, Ucp2, Ugdh, Uqcrfs1, Uqcrq, Wee1, Zfp36l1, Zfp568

Down-regulated or lower (250):
Foxk2, Stk40, Jade1, Slc2a3, Zfp507, Mapkapk2, Mib1, Golga4, Cmya5, Rps12l1, Slc48a1, Zbtb38, Zfp652, Rasd2, Lmo4, Tmem132b, Gm28043, Gm5559, Ralbp1, Med13l, Fam120a, 4930453N24Rik, Pnpla7, H2-Q7, Atp8a1,
Sertad2, Dach2, Ppp3ca, Epb41, Ddi2, Sh3bp5, Slc8a1, Ctdsp2, Ctnna3, Tmco4, Vegfd, Drosha, Foxn3, Cars1, Ubl3, Tgfb3, Anapc5, Wnk3, Ostn, Frs2, Tmem63a, Rpl30-ps9, St3gal6, Champ1, Large1,
Fiz1, Btbd6, Adcy9, Tmem100, Zfp879, Trappc10, Cep350, Tuba8, Elk4, Nomo1, Phf20l1, Rabgef1, Ttll7, Pcmtd2, Pla2g7, Zfp180, Nhs, Dst, Cst6, Brap, Mreg, Rbfox1, Ece1, Nr6a1, Vezf1,
Gm10600, Pitpnc1, Dennd4c, Macir, Aldh1a1, Gna13, Sbk2, Thrb, Zdhhc6, Fhod3, Wfikkn2, Rab11fip2, Pld5, Csmd2, Kmt5a, Samd4, Cep19, Herc2, Gm14419, Prkar2a, Arhgap20, Simc1, Mettl13, Tead1, Lingo3,
Spata1, Eif4a1, Igfn1, Fan1, Nek9, Ralgapa2, Lpin1, Tmem91, Aox3, Snx9, Otud3, Actr3b, Nup93, Patz1, Hipk3, Zbtb18, Smad4, Usp24, Amn1, Zbed4, Gm9531, Fam131b, Xpr1, Nploc4, Ccdc6,
Csrnp2, Zfp174, Kif13a, Lcor, Adam9, Zbtb14, Dhdh, Ppp1ccb, Kansl2-ps, Stxbp5, Abcc9, Msrb3, Alpk3, Crip3, Oxsr1, Wnt4, Cd274, Nfatc3, Zdhhc5, Rbm15, Zfp646, Optc, Kmt2c, Pdzrn3, Gatad2b,
Nfrkb, Myh4, Flywch1, Stat5b, Gm904, Mdm2, Tdrp, Rps6ka2, Pip4k2b, Dcaf5, Tab2, Dll4, Tex2, Ubr5, Gm17081, Gm17936, Asb4, Aktip, Fbxo40, Gm1972, Ttn, Tuba4a, Cecr2, Rbm3, Zfp280b,
Dicer1, Atf7ip, Phf3, AU040320, Atxn7, 3425401B19Rik, 1700007E05Rik, H60b, G430049J08Rik, Sos2, Aurka, Zbtb47, Mfn2, Mia3, Osbpl6, Ash1l, Gm14418, Kif21a, Mss51, Kank1, Jak2, Aars1, Rhobtb1, Fbxw4, Dlg1,
Slc4a10, Tmem38b, Mmd, Trib3, Zfp949, Ccdc9b, Fhip1a, Pogk, Atp2c1, Mars1, Galnt15, Gapdhs, Col9a1, Fzd7, Agpat1, Slc60a1, Ikzf5, Nudt11, Rnf214, Bhlhe40, Phf7, 9330159F19Rik, Leo1, Zhx2, Uri1,
Wdr7, Chac1, Vldlr, Zfp212, Cbr2, Kcnq5, Tead4, Gm14391, Cadm1, Svil, Calm1, Rcor3, Itpr1, Fbxo32, Mylip, Rpl28-ps1, Mapkapk3, Ccr2, Six4, Epg5, Camsap1, Nfe2l3, Gpr75, Dpyd, Pcdh15
